Organism: Rattus norvegicus
Source: Enrichr library Aging Perturbations from GEO
Set type: genes differentially expressed between older and younger samples
Resource: http://www.ncbi.nlm.nih.gov/geo/

Up-regulated or higher (429):
A2m, Aadat, Abca2, Abca8a, Abcc3, Acer2, Acvr1c, Acvr2b, Adamts1, Adamts4, Adgre1, Adgrg6, Adpgk, Adss1, Aebp1, Agmo, Ahnak, Ak7, Akr7a3, Amotl2, Angpt2, Ankrd44, Anxa3, Anxa4, Anxa5,
Apod, Arhgap11a, Arhgap30, Arhgap32, Arhgdib, Arl11, Arsk, Arsl, Nat8f3, Ass1, Atp2a1, B2m, Bcas1, Bcr, Birc7, Blnk, Bmp2k, Bmp7, Bnc2, Bod1l1, C1qa, C1qb, C1qc, C1s, C2,
C2cd3, C3, C4a, Ca3, Capg, Ca14, Ca8, Cav2, Ccdc3, Ccn2, Cd14, Cd300a, Cd302, Cd53, Cd63, Cd68, Cd74, Cdh1, Cdh13, Cdh23, Cdhr4, Cel, Celsr1, Cenpq, Cfh,
Ch25h, Chi3l1, Chsy3, Clca1, Clec10a, Clec4a3, Clic4, Nat8f5, Cmtm6, Cmtm7, Cndp1, Cntn2, Cobl, Cobll1, Col18a1, Cp, Cped1, Cpped1, Crppa, Cryab, Csf1r, Csf3r, Ctsc, Ctse, Ctsh,
Ctss, Ctsz, Cxcl2, Cyb5r2, Cybrd1, Cyp2a3, Cyp7b1, Cytl1, Dennd2c, Dip2b, Dnah7, Doc2g, Dpy19l1, Dsp, Dtx3l, Dynlrb2, Eci3, Ednrb, Efemp1, Elac1, Emp3, Endou, Enpp2, Enpp6, Entpd5,
Epsti1, Ermn, Etfbkmt, Eva1c, Evi2a, F10, Fah, Fcer1g, Fcgr2b, Fcgr3a, Fcna, Fcrl2, Fgl2, Fmnl3, Fmo2, Fn1, Ftl1, Fut9, Fxyd1, Gab1, Gadd45b, Galnt6, Gbp2, Gcnt1, Gfap,
Gipr, Gng8, Golga4, Golm1, Gpnmb, Gpr137b, Gpr143, Gpr34, Gpr84, Gprc5b, Grxcr1, Gsn, Gsta1, Gstp1, Gstt3, HBA1, Hbb-b1, Hhatl, Hhex, Hnf1b, Hs3st2, Hspb1, Igsf1, Il1b, Inpp5d,
Irak3, Itgb2, Itprid2, Jph2, Jpt2, Kank2, Kat2b, Kcnk13, Klf4, Klf6, Klhl30, Klhl6, Klk6, Kprp, Lamp2, Lap3, Laptm5, Lcp1, Ldb2, Lgals1, Lgals3, Lilrb3, Hbbl1, LOC100362543, Adgra2,
LOC100365150, LOC100909675, LOC100913004, LOC102554630, Hba-a3, Cfap20dc, Fcgr2al1, Tcea1l1, Rnf130, LOC683463, Akap19, LOC685527, LOC685771, LOC687856, LOC688560, Hbb-bt, LOC691653, Lox, Lpar1, Lpar4, Lrrc8a, Lrrk1, Ly86, Lyz2, Mall,
Maob, Mcm8, Mcub, Meis1, Mfrp, Ifgga2l1, C1h10orf62, Mgst1, Mia3, Mitf, Mlph, Mmgt2, Moxd1, Ms4a6bl1, Mt2, Mtarc1, Mtcl2, Myh14, Myl11, Myo1d, Myo1f, Myof, Myrf, Myzap, Naaa,
Nacad, Nadk2, Nckap1l, Nfe2l2, Ninj2, Nkd1, Npc2, Nqo2, Nr1h3, Nxpe4, Ogn, Olfml3, Olr1, Omd, Opalin, P2ry6, Nupr1, Pabir2, Padi2, Pamr1, Parp4, Pbld1, Pbx3, Pcdh19, Pcgf5,
Pcolce2, Pcsk6, Pdk4, Pdlim1, Pdyn, Pf4, Phykpl, Pla2g4a, Plce1, Plcg2, Pld4, Plek, Plekhb1, Plin3, Plin4, Plp2, Plpp4, Pls1, Pmel, Ppp1r9a, Ppp2r3a, Prdm8, Prelp, Prr5l, Prss3,
Psmb8, Psmb9, Pstpip2, Ptgds, Ptgis, Ptpn21, Ptprc, Pycard, Pygl, Qdpr, Rab32, Rac2, Rai14, Rapgef4, Rasgef1c, Rasgrp3, Rbm47, Rbms1, Rcsd1, Rell1, Ecrg4, Jhy, Kiaa1958, Fmnl2, Erbin,
Wrn, Rgn, Rhog, Rin3, Rnaset2, RT1-Ba, RT1-Bb, RT1-CE16, RT1-Da, RT1-Db1, RT1-DMb, Runx1, S100a3, S100a4, S100a6, S1pr5, Sack1d, Sall1, Selenbp1, Sema3b, Septin10, Serping1, Sh3tc1, Shc4, Si,
Skap2, Skor1, Sla, Slc12a2, Slc13a4, Slc15a3, Slc22a4, Slc25a13, Slc30a7, Slc44a1, Slc66a3, Slc6a6, Slc9a3, Slfn9, Smc2, Smim5, Smoc1, Snai1, Sox7, Spata6, Spint1, Spock1, Spock3, Srd5a1, Stac3,
Stard5, Stat6, Ston2, Stxbp3, Styxl1, Sult1d1, Sult5a1, Sun2, Tanc2, Tbx4, Tc2n, Tcf19, Tdrd1, Tent5c, Tf, Tfcp2l1, Tgfa, Tgfbi, Tgif1, Tifab, Tlr7, Tmbim1, Tmem119, Tmem140, Tmem176a,
Tmem176b, Tmem196, Tmem37, Tmem63a, Tmem98, Tnfrsf11a, Tnfrsf9, Tnfsf4, Tnnc2, Tnnt1, Tnxb, Tom1l1, Tp53bp2, Tp53i3, Tpbg, Tpp1, Trem2, Trim59, Twist1, Txlnb, Txnip, Tyrobp, Ubd, Unc13c, Unc93b1,
Ung, Vim, Vwf, Wipf1

Down-regulated or lower (171):
Abca4 Abra Adcy8 Adcyap1 Akirin2 Aldh1l2 Aloxe3 Amigo3 Ankzf1 Aqp3 Atf2 Atp13a5 B3gat2 Bok Cadm4 Calml4 Camk4 Cc2d2a Cckbr Ccl21 Cd209f Cdk5rap1 Cers5 Chchd7 Chrna5
Clk1 Col24a1 Col27a1 Col4a2 Col4a5 Col6a3 Crk Crlf1 Cspg5 Cyp1b1 Cyp26b1 Cyria DDIT4L2 Dgka Dhrs1 Dhx35 Drgx Egr2 Egr3 Eif4a2 Emid1 Emilin2 Entpd3 Eogt Etv4
Eva1b Fam227a Fcho1 Fgd1 Fgfbp3 Fstl5 Gabpb1 Gabra4 Gdf10 Gfra4 Gipc2 Glra2 Got1l1 Gpr153 Gpr27 Grm7 Hacd1 Hapln3 Hjv Htr1a Igfbpl1 Irf3 Isg15 Itsn2 Kansl2
Kcnk9 Kdelr3 Kif15 Kif26b Klhl14 Klhl38 Klk1 Lca5 Lime1 Lmbr1l LOC100365899 LOC100912093 LOC100912465 LOC257642 Gpr173 Tmem215 Lrrc56 Ly6h Lypd3 Mecr Meox1 Meox2 Mfap4 Mir23b Nid2
Nnat Npy2r Nrg4 Oprd1 Oxt Parpbp Pcdhac2 Pcsk1 Pfdn6 Pik3r3 Pip5kl1 Plk5 Pnisr Poglut2 Ppfia2 Prdm11 Prkacb Prpf38b Prrc2a Ptpro Pxdn Rab5c Rec114 Epcip RGD1565689
Meg3 Rgs4 Rhebl1 Rin1 Robo3 Rprd1a Rreb1 Rsrp1 Ryr1 Scara5 Sema3c Sfrp2 Slc25a18 Slc35d3 Slc5a7 Snhg11 Snrnp48 Spata19 Spc25 Spin1 Spry1 Stk32c Syt1 Tbc1d1 Tcfl5
Thpol1 Tmem132c Tmem174 Tnfrsf12a Tnfrsf25 Tnik Traf3ip2 Trh Trib2 Trpc5 Trpv4 Ttc14 Ttr Vax1 Ybx2 Ypel2 Zcchc9 Zfp157 Zbtb18 Zfp384 Zfp821

Gene set: Rat hippocampus 5 months vs 24 months GSE14505 aging:346
Study: GSE14505
